Set: Etanercept DB00005 human GSE36177 sample 2597
Species: Homo sapiens
Database: Enrichr library Drug Perturbations from GEO
Study: GSE36177
Set type: genes differentially expressed after treatment with a drug or compound
Resource: http://www.ncbi.nlm.nih.gov/geo/

Up-regulated or higher (221):
GNLY, RPL31, TMEM14B, TRIM8, CLIC3, FBL, IL2RB, GARRE1, KBTBD11, PVRIG, XPC, PNMA3, CCN3, LIME1, RPS14, NKG7, ZRSR2, GFOD1, RPL5, ITGA5, CRADD, PMM2, RPL14, ITK, ZNF362,
IRAG2, NKTR, CCL2, RPGRIP1, ID2, MYOM2, BEX2, SH2D1B, AKR1C3, RBM15, DEFA4, CD300LF, ATP6V0A2, RTL10, RPL4, RPL21, RSL24D1, RPL13A, CTSG, ATP2B1-AS1, PIP4P2, ITPKB, ARHGAP19, ATP6V0E2, CHURC1,
RPL15, SMG5, HADH, AHSP, DGKQ, IKBIP, FCMR, KLRF1, ADA, CLPP, VAMP8, NDST1, CHLSN, RPL12, RPS17, RAB40C, MYG1, PIN1, NME3, RPL10A, DNAAF11, ANAPC13, CRIP2, CD96, NENF,
LAMTOR4, CD160, ECHDC2, CHST13, EVL, E4F1, MGME1, REM2, FNBP4, CENATAC, NPRL2, EOMES, PECAM1, TMEM42, TRAPPC14, NFXL1, RPS28, SH3PXD2A, FADD, NPEPL1, CD3G, DEFA1, SPRYD3, SPEN, TMEM79,
CLEC4C, MKRN2, MPPE1, HBD, ZNF324, SYT11, GZMK, MBP, MKLN1, CARHSP1, PTPN4, WDFY1, TM7SF3, CD7, OGFRL1, CD247, RGCC, LAX1, SCGB3A1, RPL26, SRSF7, ZDHHC8, PLEKHG3, SLFN13, RPL18A,
GNPTG, CMC2, ARK2C, CRIP1, PIGB, RAB11FIP1, MFGE8, GCAT, FAM117B, GPR162, CD6, ITPR3, RPS3A, ASCL2, CDC25B, TMEM256, LEPROTL1, COX19, MIR181A2HG, SF3A3, SRXN1, MAL, RSBN1L, TBC1D4, GIMAP5,
CD300LB, RAP1GAP, CBX7, GZMH, SPOCK2, TRABD, RPS18, GLMP, DNMT1, C12orf57, DPEP3, RPL13AP20, RPS27, ARL17A, COPS3, TMEM204, PTPRCAP, MXD4, PLEKHF1, DNLZ, GZMA, SWSAP1, DUS2, P2RY8, HLA-DQB1,
KLHL22, RPS6, CD81, RBIS, DEFA3, ARID3B, DEFA1B, S1PR5, CD52, ADGRG1, GZMM, KLRB1, CLDND2, RPL13AP6, ABI3, KLHL21, JMJD8, TGFBR3, ZNF763, CCL8, FGFBP2, PPM1F, KLHL3, CHST12, RPL23,
PRF1, ATP6V0A1, SAMD3, ZNF683, ZFP36L2, KRT1, PIK3IP1, IL7R, KLHDC8B, PLEKHA1, SLC4A1, TMEM181, RPL27, MIAT, PARP16, CD8A, ZYG11B, MIS18BP1, CAMK2G, AGAP6, RPS15A

Down-regulated or lower (379):
UBE2E1, PLXNC1, DNAAF1, CLEC5A, CTSH, PARP14, CYSTM1, PI3, UBR4, KYNU, CSRNP1, BCL3, SRP54, ZC3HAV1, SBNO2, RSBN1, SEC23B, ACTR3, DCUN1D3, IL1RN, TAP1, WSB1, P2RY13, TIFA, NR1H2,
PKM, IDI1, MINDY3, BCL2A1, AQP9, DENND5A, TTL, MTF1, HDAC2, KRT23, TMEM120A, HLA-DRB5, GBP2, HTRA2, GBP4, CDC42EP2, EBI3, STAT1, EXOSC4, RABGEF1, POR, SERPINB8, LIMK2, NBN, PCTP,
TFRC, BPI, PIK3AP1, RETN, IRAK2, SIGLEC9, DLEC1, TRAF3, RNF144B, TNFAIP2, RELB, HCK, TFF3, IVNS1ABP, LRG1, UPP1, FKBP1A, EHD1, TRIM21, PTGES, ETS2, HSPA1B, SAMSN1, SERPINB1, OSM,
VILL, MAP3K11, PRR5L, PELI1, ANXA3, NKIRAS1, SUSD3, S100A12, MVD, PAM, CPEB4, PADI2, CD58, ADAT1, IFIT3, CD177, RGL4, CSF2RB, CLIC4, CFB, POLA2, HELB, SH2D3A, NFKB2, FAS,
SRPK1, FGD4, NMI, JAK2, GPR84, CARD17P, RALB, NDUFV2, SIRPA, FCGR1BP, GPN3, CCM2L, ACSL1, IDO1, SFRP1, GPR141, HLA-H, IFITM3, LPCAT2, SERPINA1, ST3GAL2, ADAM8, LDHA, TDRD7, FLOT1,
HIF1A, JUNB, TICAM1, PTAFR, CAMKK2, PRPSAP1, TIPARP, NFE2L2, N4BP1, IL4R, CDKN1A, SLC51A, CXCR1, TLE3, SLC11A2, SGPP2, MLLT6, BATF3, SQOR, LOC102724323, PGD, NAMPT, DUSP3, RNF24, CD274,
ECE1, HK3, C3AR1, SFXN1, MARCKS, ANKRD12, RELA, RIPK2, VOPP1, GBP1P1, UPB1, ACOX2, GPR108, SPPL2A, FFAR2, SLC68A1, PECR, SLPI, FURIN, HLA-A, ZNF319, IRF9, STAT5A, FCGR1A, TMEM140,
GLRX, ZHX2, MEFV, TAPBP, RNF19B, BAZ1A, TRIM25, IL1A, MAD2L2, UGCG, IQSEC1, CLEC4D, GYG1, RAB21, F5, PLAU, CD83, CXCL10, MYD88, FTH1, SLK, SPECC1L, UBAP1, LCN2, GPBP1,
PGS1, MIIP, BATF, FAM222B, ORM2, GALC, TCFL5, HP, GNG5, FTH1P3, ATG7, IKBKE, EVA1B, TREML2, TESK2, FCER1G, BATF2, C21orf91, DNAJA1, TRAFD1, POLE, RAB5A, TNIP1, RNASE2, HCAR2,
LMNB1, SOD2, OAT, GADD45B, NLRC4, DUSP5, GCH1, PLBD1, STOM, TFDP1, ADGRE1, RHBDF2, IER5, ARL5B, TBC1D15, CHD4, DUSP16, CGAS, GPR65, HLA-DRB1, GBP5, SORT1, RAB29, ZC3H12A, RILPL2,
EPM2AIP1, LGALS1, FSCN1, RIGI, LACTB, COL9A2, SLC1A3, B4GALT5, CD82, IFIH1, IL18R1, COXFA4L3, PLSCR1, MED12, HBP1, CD55, MMADHC, ATP2C2, ADORA2A, SLC35B2, TOM1, SOCS3, STEAP4, HELZ2, FBXO6,
DMXL2, MAP3K8, CLEC4E, SPINT2, TNFSF13B, OPLAH, PIGV, HCAR3, VNN1, DRAM1, HSPA1A, GRINA, CYBB, TMEM185B, CHMP4B, CCL23, GABARAPL2, IGSF6, IRAK3, ANKRD22, PTTG1IP, PPP1R10, LYRM1, CD44, PGLYRP1,
SH3GLB1, NOD2, IFI16, NECAP2, RAB43, CASP5, PFKFB3, CISH, HAMP, SLC15A3, CFD, FERMT3, VAV1, OXSR1, HIVEP1, ITGAM, ALDH2, PLAGL2, TUBB1, XBP1, NFKB1, PXYLP1, ORM1, ADM, NFKBIB,
SEC16A, CSNK1D, PFKFB2, ADGRG3, PRDM8, LPCAT1, PLEK, TRIB1, MARCHF3, PDSS1, SEC22B, C21orf91-OT1, NLRP3, HDGF, SLU7, ITCH-IT1, CKAP4, SMG9, FKBP5, GBP1, RAB20, ANKRD55, HLX, PTPN12, RPA4,
SLC39A8, ZNFX1, SDCBP, OLIG1, PRRC2A, REPS2, GK, PSTPIP2, IL27, TBK1, NUMB, MCEMP1, CEACAM1, STXBP2, MMP9, FPR2, TYMP, SIPA1L2, ETV7, GRAMD1A, SIN3A, SMCO4, SLC7A5, OLAH, OLR1,
TSG101, TCF7L2, NDST2, CCL20
